Organism: Homo sapiens
Source: Enrichr library LINCS L1000 Chem Pert
Set type: genes differentially expressed after treatment with a drug or compound
Resource: https://clue.io/

Up-regulated or higher (113):
- AARS1 (alanyl-tRNA synthetase 1)
- ABHD4 (abhydrolase domain containing 4, N-acyl phospholipase B)
- ARHGEF2 (Rho/Rac guanine nucleotide exchange factor 2)
- ARMCX3 (armadillo repeat containing X-linked 3)
- ASNS (asparagine synthetase (glutamine-hydrolyzing))
- ASS1 (argininosuccinate synthase 1)
- BAG3 (BAG cochaperone 3)
- CBS (cystathionine beta-synthase)
- CD24 (CD24 molecule)
- CHAC1 (ChaC glutathione specific gamma-glutamylcyclotransferase 1)
- COL5A2 (collagen type V alpha 2 chain)
- CRELD2 (CRELD disulfide isomerase 2)
- CXCL2 (C-X-C motif chemokine ligand 2)
- CYB561 (cytochrome b561)
- DDIT3 (DNA damage inducible transcript 3)
- DERL2 (derlin 2)
- DLK1 (delta like non-canonical Notch ligand 1)
- DNAJB1 (DnaJ heat shock protein family (Hsp40) member B1)
- DNAJB2 (DnaJ heat shock protein family (Hsp40) member B2)
- DNAJB9 (DnaJ heat shock protein family (Hsp40) member B9)
- DNAJC3 (DnaJ heat shock protein family (Hsp40) member C3)
- EDEM1 (ER degradation enhancing alpha-mannosidase like protein 1)
- EFEMP1 (EGF-like fibulin extracellular matrix protein 1)
- EXOSC4 (exosome component 4)
- FADS1 (fatty acid desaturase 1)
- FICD (FIC domain protein adenylyltransferase)
- FKBP11 (FKBP prolyl isomerase 11)
- FOLR1 (folate receptor alpha)
- GATA6 (GATA binding protein 6)
- GFPT1 (glutamine--fructose-6-phosphate transaminase 1)
- GLRX (glutaredoxin)
- GNE (glucosamine (UDP-N-acetyl)-2-epimerase/N-acetylmannosamine kinase)
- GUSBP11 (GUSB pseudogene 11)
- H2BC8 (H2B clustered histone 8)
- HERPUD1 (homocysteine inducible ER protein with ubiquitin like domain 1)
- HMGCS1 (3-hydroxy-3-methylglutaryl-CoA synthase 1)
- HMOX1 (heme oxygenase 1)
- HSP90B1 (heat shock protein 90 beta family member 1)
- HSPA13 (heat shock protein family A (Hsp70) member 13)
- HSPA2 (heat shock protein family A (Hsp70) member 2)
- HSPA5 (heat shock protein family A (Hsp70) member 5)
- HSPA6 (heat shock protein family A (Hsp70) member 6)
- HSPB1 (heat shock protein family B (small) member 1)
- HSPH1 (heat shock protein family H (Hsp110) member 1)
- HYOU1 (hypoxia up-regulated 1)
- IER5 (immediate early response 5)
- IGFBP5 (insulin like growth factor binding protein 5)
- IGHD (immunoglobulin heavy constant delta)
- IGHM (immunoglobulin heavy constant mu)
- IGKC (immunoglobulin kappa constant)
- IGKV1-5 (immunoglobulin kappa variable 1-5)
- IGKV3-20 (immunoglobulin kappa variable 3-20)
- IGKV4-1 (immunoglobulin kappa variable 4-1)
- IGL (immunoglobulin lambda locus)
- IGLJ3 (immunoglobulin lambda joining 3)
- IGLL3P (immunoglobulin lambda like polypeptide 3, pseudogene)
- IGLV1-40 (immunoglobulin lambda variable 1-40)
- IGLV2-23 (immunoglobulin lambda variable 2-23)
- IGLV3-19 (immunoglobulin lambda variable 3-19)
- IL6 (interleukin 6)
- JCHAIN (joining chain of multimeric IgA and IgM)
- JMJD6 (jumonji domain containing 6, arginine demethylase and lysine hydroxylase)
- JUN (Jun proto-oncogene, AP-1 transcription factor subunit)
- KCNJ2 (potassium inwardly rectifying channel subfamily J member 2)
- LIMCH1 (LIM and calponin homology domains 1)
- LXN (latexin)
- MAGT1 (magnesium transporter 1)
- MANF (mesencephalic astrocyte derived neurotrophic factor)
- ME1 (malic enzyme 1)
- MMP1 (matrix metallopeptidase 1)
- MMP12 (matrix metallopeptidase 12)
- MSMO1 (methylsterol monooxygenase 1)
- NUCB2 (nucleobindin 2)
- NUPR1 (nuclear protein 1, transcriptional regulator)
- P4HA2 (prolyl 4-hydroxylase subunit alpha 2)
- P4HB (prolyl 4-hydroxylase subunit beta)
- PAPSS2 (3'-phosphoadenosine 5'-phosphosulfate synthase 2)
- PDIA3 (protein disulfide isomerase family A member 3)
- PDIA4 (protein disulfide isomerase family A member 4)
- PHGDH (phosphoglycerate dehydrogenase)
- PLA2G2A (phospholipase A2 group IIA)
- PLK2 (polo like kinase 2)
- PLOD2 (procollagen-lysine,2-oxoglutarate 5-dioxygenase 2)
- PMAIP1 (phorbol-12-myristate-13-acetate-induced protein 1)
- POU2AF1 (POU class 2 homeobox associating factor 1)
- PPIB (peptidylprolyl isomerase B)
- QPRT (quinolinate phosphoribosyltransferase)
- SCD (stearoyl-CoA desaturase)
- SDF2L1 (stromal cell derived factor 2 like 1)
- SEC24D (SEC24 homolog D, COPII component)
- SEC63 (SEC63 protein translocation regulator)
- SEL1L (SEL1L adaptor subunit of SYVN1 ubiquitin ligase)
- SEL1L3 (SEL1L family member 3)
- SERP1 (stress associated endoplasmic reticulum protein 1)
- SERPINB3 (serpin family B member 3)
- SERPINB4 (serpin family B member 4)
- SERPINH1 (serpin family H member 1)
- SLC2A10 (solute carrier family 2 member 10)
- SLC33A1 (solute carrier family 33 member 1)
- SLC35B1 (solute carrier family 35 member B1)
- SLC7A11 (solute carrier family 7 member 11)
- SPINK4 (serine peptidase inhibitor Kazal type 4)
- SQLE (squalene epoxidase)
- TCEAL9 (transcription elongation factor A like 9)
- TENT5C (terminal nucleotidyltransferase 5C)
- TGFBI (transforming growth factor beta induced)
- TGM2 (transglutaminase 2)
- TMEM176B (transmembrane protein 176B)
- TNNT1 (troponin T1, slow skeletal type)
- TYMP (thymidine phosphorylase)
- UGDH (UDP-glucose 6-dehydrogenase)
- WARS1 (tryptophanyl-tRNA synthetase 1)
- XBP1 (X-box binding protein 1)

Down-regulated or lower (88):
- TF (transferrin)
- HOXA10 (homeobox A10)
- MGLL (monoglyceride lipase)
- PHLDA2 (pleckstrin homology like domain family A member 2)
- TKTL1 (transketolase like 1)
- FOSL1 (FOS like 1, AP-1 transcription factor subunit)
- PTPN12 (protein tyrosine phosphatase non-receptor type 12)
- ARHGDIB (Rho GDP dissociation inhibitor beta)
- PNO1 (partner of NOB1 homolog)
- MYC (MYC proto-oncogene, bHLH transcription factor)
- KRT17 (keratin 17)
- RRS1 (regulator of ribosome synthesis 1)
- ANXA4 (annexin A4)
- PDZK1 (PDZ domain containing 1)
- EPCAM (epithelial cell adhesion molecule)
- ADIRF (adipogenesis regulatory factor)
- MYOF (myoferlin)
- TFF1 (trefoil factor 1)
- CAV1 (caveolin 1)
- JADE2 (jade family PHD finger 2)
- SELENOP (selenoprotein P)
- F2RL1 (F2R like trypsin receptor 1)
- HMGA2 (high mobility group AT-hook 2)
- AREG (amphiregulin)
- POLR1C (RNA polymerase I and III subunit C)
- HBB (hemoglobin subunit beta)
- ZFP36 (ZFP36 zinc finger CCCH-type)
- ARHGAP12 (Rho GTPase activating protein 12)
- CYTL1 (cytokine like 1)
- IER3 (immediate early response 3)
- FEZ1 (fasciculation and elongation protein zeta 1)
- TACSTD2 (tumor associated calcium signal transducer 2)
- LGALS3 (galectin 3)
- MRPL15 (mitochondrial ribosomal protein L15)
- CCND1 (cyclin D1)
- SRPX (sushi repeat containing protein X-linked)
- TM4SF1 (transmembrane 4 L six family member 1)
- HOPX (HOP homeobox)
- AZGP1 (alpha-2-glycoprotein 1, zinc-binding)
- PCNA (proliferating cell nuclear antigen)
- NOP56 (NOP56 ribonucleoprotein)
- SCGB2A2 (secretoglobin family 2A member 2)
- EGR1 (early growth response 1)
- INAVA (innate immunity activator)
- HES1 (hes family bHLH transcription factor 1)
- SNAP25 (synaptosome associated protein 25)
- PDGFA (platelet derived growth factor subunit A)
- SOX9 (SRY-box transcription factor 9)
- MAGEA3 (MAGE family member A3)
- SDC4 (syndecan 4)
- ANPEP (alanyl aminopeptidase, membrane)
- CXADR (CXADR cell adhesion molecule)
- DDX21 (DExD-box helicase 21)
- CHRDL1 (chordin like 1)
- ADM (adrenomedullin)
- CHN1 (chimerin 1)
- EGR3 (early growth response 3)
- SNRPB (small nuclear ribonucleoprotein polypeptides B and B1)
- IGFBP1 (insulin like growth factor binding protein 1)
- TSPAN8 (tetraspanin 8)
- EGR2 (early growth response 2)
- RAMP1 (receptor activity modifying protein 1)
- IGF2BP3 (insulin like growth factor 2 mRNA binding protein 3)
- FRZB (frizzled related protein)
- AKAP12 (A-kinase anchoring protein 12)
- SPARC (secreted protein acidic and cysteine rich)
- WEE1 (WEE1 G2 checkpoint kinase)
- EFNA1 (ephrin A1)
- PFKP (phosphofructokinase, platelet)
- AKAP1 (A-kinase anchoring protein 1)
- DAPK1 (death associated protein kinase 1)
- PTGDS (prostaglandin D2 synthase)
- SWAP70 (switching B cell complex subunit SWAP70)
- TIPARP (TCDD inducible poly(ADP-ribose) polymerase)
- DUSP4 (dual specificity phosphatase 4)
- FABP4 (fatty acid binding protein 4)
- NRN1 (neuritin 1)
- PRR15L (proline rich 15 like)
- MAFF (MAF bZIP transcription factor F)
- S100A8 (S100 calcium binding protein A8)
- ADRB2 (adrenoceptor beta 2)
- ALDOB (aldolase, fructose-bisphosphate B)
- ITGA6 (integrin subunit alpha 6)
- CD9 (CD9 molecule)
- IGFBP7 (insulin like growth factor binding protein 7)
- EMP1 (epithelial membrane protein 1)
- ADO (2-aminoethanethiol dioxygenase)
- CTSS (cathepsin S)

Gene set: LJP006 MCF10A 3H-geldanamycin-10
